Organism: Homo sapiens
Source: CM4AI KOLF21J CRISPRi Gene Perturbation Atlas, Harmonizome

Up-regulated genes (211):
PGC, HSD11B1, CEP104, DMRT1, CFAP184, CHRDL2, DNMBP, SKOR2, TPTE, TXNDC5, CYSLTR1, SPATA46, ARL5B, GYS1, SERPINB13, TRAM1L1, EIF5, S100G, ACTL10, BPIFA3, OR2AG1, HLA-DPA1, GRXCR1, SPNS2, ITIH3,
AGPAT4, INCENP, RFPL2, MMP12, ABRA, OCM2, ARMS2, MAJIN, ABRAXAS2, PHGR1, ZNF648, CFI, CYP3A4, NXPH4, INSYN2B, MYO1A, CHADL, RCAN1, GPR149, LRCOL1, PSME4, PARP3, DUXB, AFM, ACOT9,
CAPS, SLC25A45, KRT35, DYNLL1, CDC34, HEPACAM, DNM2, GARIN5B, PTCHD4, IFIT1B, NMU, RBBP8NL, HLA-DMA, FABP3, NPFFR1, SMCO4, OR10A4, OR11A1, TG, EPM2AIP1, ZNF503, PKP1, LEP, ERVV-1, ANGPTL3,
CHRM4, SYT4, SLC52A1, NHERF4, DHH, APPBP2, ULK3, SOWAHB, EXOC3L1, UBA7, ISL2, EXTL1, OR2A7, PF4V1, NUDT18, CIB4, GATA6, NUGGC, SLC39A12, PLA2G4E, TEX19, MB, ANKRD60, ASB4, ZNF878,
TMEM225B, PAX3, LCN12, TUBB1, IL2RA, CAMP, POU3F3, CYBB, SEC11C, NEUROD4, GUCD1, ZNF749, PRKCQ, LOC102724877, KCNRG, NPFF, THEMIS, GC, PRAP1, APOBEC3H, SLC35G5, CYP4A11, TBX5, CTSF, WEE2,
CXCL1, NXNL1, SPATA31G1, DSCAM, MARCHF6, AMBN, GPRC5D, PCDH10, ZSCAN21, CALHM5, GMFG, TDRD9, LRRC46, HES2, PURB, GABRD, SLC32A1, SFTPB, LRRC8D, MDFIC2, CD80, FATE1, NOP10, SIX2, MGAT4D,
CELF6, LEKR1, PRSS33, MSX1, HBZ, USP17L2, SLC2A5, LOC124906892, OXLD1, PRKAG3, FGF1, HTR1B, EIF4E1B, LRRC56, SERPINB2, RGPD3, TBX20, KLRK1, DQX1, PRR20G, PPA1, MR1, MMP3, MUSK, GHRH,
H1-6, PAX2, KIAA1755, PDLIM7, ALKAL1, MS4A12, PTGFR, EPCIP, CLEC6A, CGB7, PTGDR, TAS2R3, ZNF189, SFPQ, OGT, OR56A3, GMNC, COL6A5, MTA3, ZNF142, FAIM2, PPEF2, MEPE, TMPRSS7, TMEM41A,
CSF3R, SLC38A3, CD160, NUTM2F, DEFB1, LRRC43, VWA3B, PRDM1, TPPP, MUC5B, FAM107A

Silenced gene: ZNF502
